# Carbidopa (monohydrate)_NCI-H2122

Organism: Homo sapiens
Source: Harmonizome dataset Tahoe Therapeutics Tahoe 100M Perturbation Atlas
Set type: drug perturbation
Association: gene-drug perturbation associations by differential expression of gene following drug perturbation
Measurement: gene expression by RNA-seq

Carbidopa (monohydrate) perturbation in NCI-H2122 cell line (Tahoe Therapeutics)

Increased expression (100):
- NDRG1 (N-myc downstream regulated 1)
- GAPDH (glyceraldehyde-3-phosphate dehydrogenase)
- VIM (vimentin)
- HOOK2 (hook microtubule tethering protein 2)
- PDE4D (phosphodiesterase 4D)
- GBE1 (1,4-alpha-glucan branching enzyme 1)
- HSP90AA1 (heat shock protein 90 alpha family class A member 1)
- PLOD2 (procollagen-lysine,2-oxoglutarate 5-dioxygenase 2)
- HSP90AB1 (heat shock protein 90 alpha family class B member 1)
- ERRFI1 (ERBB receptor feedback inhibitor 1)
- ELL2 (elongation factor for RNA polymerase II 2)
- PTMA (prothymosin alpha)
- RBM39 (RNA binding motif protein 39)
- NAMPT (nicotinamide phosphoribosyltransferase)
- PRRC2C (proline rich coiled-coil 2C)
- GPC6 (glypican 6)
- CNOT2 (CCR4-NOT transcription complex subunit 2)
- CXCL8 (C-X-C motif chemokine ligand 8)
- ENO1 (enolase 1)
- NEDD4L (NEDD4 like E3 ubiquitin protein ligase)
- NPM1 (nucleophosmin 1)
- RUNX1 (RUNX family transcription factor 1)
- IGF2 (insulin like growth factor 2)
- ACTG1 (actin gamma 1)
- NAP1L1 (nucleosome assembly protein 1 like 1)
- DNAJC5 (DnaJ heat shock protein family (Hsp40) member C5)
- FN1 (fibronectin 1)
- ANXA1 (annexin A1)
- IGFBP3 (insulin like growth factor binding protein 3)
- MT2A (metallothionein 2A)
- PABPC1 (poly(A) binding protein cytoplasmic 1)
- NFAT5 (nuclear factor of activated T cells 5)
- RPS8 (ribosomal protein S8)
- RTN4 (reticulon 4)
- KMT2E (lysine methyltransferase 2E (inactive))
- EGFR (epidermal growth factor receptor)
- HNRNPU (heterogeneous nuclear ribonucleoprotein U)
- STC1 (stanniocalcin 1)
- OGA (O-GlcNAcase)
- JMJD1C (jumonji domain containing 1C)
- LDHA (lactate dehydrogenase A)
- ZFAND3 (zinc finger AN1-type containing 3)
- WDR43 (WD repeat domain 43)
- FAM13A (family with sequence similarity 13 member A)
- HSP90B1 (heat shock protein 90 beta family member 1)
- CCNY (cyclin Y)
- CCNI (cyclin I)
- SERPINE1 (serpin family E member 1)
- TMSB10 (thymosin beta 10)
- SIK3 (SIK family kinase 3)
- RBPJ (recombination signal binding protein for immunoglobulin kappa J region)
- GARS1 (glycyl-tRNA synthetase 1)
- MYCBP2 (MYC binding protein 2)
- ZEB1 (zinc finger E-box binding homeobox 1)
- FXR1 (FMR1 autosomal homolog 1)
- AKAP12 (A-kinase anchoring protein 12)
- CELF1 (CUGBP Elav-like family member 1)
- KDM5B (lysine demethylase 5B)
- KANSL1 (KAT8 regulatory NSL complex subunit 1)
- RPS6 (ribosomal protein S6)
- COPA (coat protein complex I subunit alpha)
- PSME4 (proteasome activator subunit 4)
- BHLHE40 (basic helix-loop-helix family member e40)
- RPL11 (ribosomal protein L11)
- IER3 (immediate early response 3)
- PDPK1 (3-phosphoinositide dependent protein kinase 1)
- AHNAK (AHNAK nucleoprotein)
- GPHN (gephyrin)
- MAP4K5 (mitogen-activated protein kinase kinase kinase kinase 5)
- RAB6A (RAB6A, member RAS oncogene family)
- FLNB (filamin B)
- ZNF292 (zinc finger protein 292)
- SYNCRIP (synaptotagmin binding cytoplasmic RNA interacting protein)
- DST (dystonin)
- RPLP1 (ribosomal protein lateral stalk subunit P1)
- TANC2 (tetratricopeptide repeat, ankyrin repeat and coiled-coil containing 2)
- WAC (WW domain containing adaptor with coiled-coil)
- ACSL3 (acyl-CoA synthetase long chain family member 3)
- RPL31 (ribosomal protein L31)
- SSBP2 (single stranded DNA binding protein 2)
- ELF2 (E74 like ETS transcription factor 2)
- DHX15 (DEAH-box helicase 15)
- FTL (ferritin light chain)
- RPS24 (ribosomal protein S24)
- PDE10A (phosphodiesterase 10A)
- KTN1 (kinectin 1)
- RAB1A (RAB1A, member RAS oncogene family)
- RPL35A (ribosomal protein L35a)
- RNF145 (ring finger protein 145)
- RNMT (RNA guanine-7 methyltransferase)
- EIF1 (eukaryotic translation initiation factor 1)
- PKM (pyruvate kinase M1/2)
- PAPOLA (poly(A) polymerase alpha)
- PTBP3 (polypyrimidine tract binding protein 3)
- RPL26 (ribosomal protein L26)
- PAN3 (poly(A) specific ribonuclease subunit PAN3)
- RNF19A (ring finger protein 19A, RBR E3 ubiquitin protein ligase)
- GOLGA4 (golgin A4)
- ARFGEF3 (ARFGEF family member 3)
- ATXN1 (ataxin 1)

Decreased expression (100):
GRB10 MUC16 CEMIP SEMA3C MGAT5 ATOSA MYO1E LAMC2 GPCPD1 LMO7 CEACAM5 KYNU ABHD17C SAMD4A RCOR1 ZSWIM6 BACE2 CYP3A5 SPNS2 KIF13B ANTXR2 RBM47 ANKRD36C SVIL PTPRM
RAB11FIP1 STEAP4 PARD3 SMOC1 INPP4B SAMD9 RIGI MMAB CATSPERB SCEL ZNF185 ERBIN TMPRSS4 LRRFIP1 SMURF1 IL1RN AKAP13 IFIT2 LGALS3 CYP1B1 TGFA AKAP9 ESYT2 CEACAM6 SLC6A14
MBOAT2 HS6ST3 MYO6 TJP2 MACC1 SHB RSAD2 MTUS1 FOSL2 DHRS9 ATF6 IGF1R SAMD12 SLC7A2 INTS6 CAPN2 CLDN7 SEMA4B MACF1 TCF7L2 NCOR2 UBR3 THRB DUSP5 EXT1
PMM2 AGAP1 NUFIP2 NEBL LAMB3 GCC2 DHRSX ABCG1 ARHGAP21 ZNF638 SLC24A3 GLCCI1 LIMCH1 FBXO34 ZC3HAV1 IGSF1 PTPN4 EXOC6B TMEM165 FHIT MUC13 TNS1 AFF4 CARD11 PMAIP1
